# SARS-ddORF6_48Hour_23935999_GSE47961

Organism: Homo sapiens
Source: Harmonizome dataset GEO Signatures of Differentially Expressed Genes for Viral Infections
Set type: virus perturbation
Association: gene-virus associations by differential expression of gene following viral infection
Measurement: gene expression by microarray

Increased expression (300):
HES1, LOC100507217, FOS, RHOQ, SLC25A51P1, DUSP5, DYRK2, OPTN, JDP2, CD55, HNRNPH1, LYSMD1, ARHGEF7, ZMYND15, ANKRD13A, IER2, CPEB4, OASL, FAM241A, ATAD3B, PDIA3, ID1, IRF2BP2, MARCHF5, TLCD2,
RNF114, RNF39, TAOK3, HIRA, PTP4A2, DIMT1, OAS3, TAP1, ABHD3, C6orf62, HDHD5, ZC3HAV1, CCNL2, RAB21, DIABLO, ASB7, FUT5, DUSP1, NTPCR, IER3, PPP1R3D, ARID3B, METTL5, COX7C, ATP13A3,
PSMA3-AS1, MIDEAS, YTHDF1, RPL17, RAD23B, UBE2E1, PIGL, CHFR, NOD2, TOR1AIP2, CD47, TFAP2C, OXSR1, WHAMM, BHLHE41, ENGASE, SMG1P1, JPX, FNBP4, TOR1B, EGR1, ZRANB1, SYNGR2, CEP85L, IFI35,
WAC, KRTCAP3, ADAM8, CEBPD, POLR2H, UBE2J1, EIF2AK2, BRAF, RNF7, ZNF407, TLK1, GADD45B, MOB1B, ZNF200, FOXK1, CFLAR, METTL21A, UBE2K, CNOT6, UBXN7, SLC26A11, PTCH1, ARMC5, CEP72, JAGN1,
DTX3L, ZFAND5, STX16, ARRDC2, PPP4R3B, GATA6, BTG2, CD300LF, ETFB, ZNF217, B3GNT8, JUN, SLC45A3, ZNF764, H3-5, UVRAG-DT, NR1D1, UBA5, MICALL2, MXD1, APOL3, UTP11, PARP11, RBM27, SRA1,
CFAP410, ZBTB47, ATF3, MAFG, HPS4, KDELR2, FUT1, RPL18A, NKAPD1, PAEP, FEM1C, CCDC9B, MCL1, UBE2B, TNFSF12, MBTPS2, CBR1, NXT1, VMP1, MRPL16, RP9P, PHACTR2, CFL2, LOC100288911, C5orf24,
IFIT3, SLC15A3, USP6NL, TTC32, GOSR1, GLRA4, PIGV, CYRIB, UBIAD1, YRDC, TRA2B, ARHGEF10L, MX2, ZFP36, ELAC1, HCN3, FOXP1, BLTP3A, CDKL5, ZNF608, HDX, EGLN1, RELB, NDUFS6, RAB5A,
LYAR, RRAGC, ZRSR2, TMEM79, RASA2, CARD8, SOX21, ASH1L-AS1, HCAR3, AFAP1L1, PHLDB3, YAP1, NFKBIZ, PITPNB, RIOX1, KLHL29, ARRDC4, HNMT, HTATIP2, ERVH-4, PMS2P3, ZNF75A, ILRUN, ZNF433, PARP12,
KRT10, MTDH, PIM3, ZSCAN29, HSH2D, MET, NFKBIA, GUSBP15, FAM76A, TNFRSF10B, FZD5, TECPR2, CDKN1C, MAP3K14, DAZAP1, SPRY2, BLOC1S6, IFIT2, IL6R, HIVEP2, RAB11FIP1, FXYD3, MAP3K10, VAMP8, B3GALT6,
NANS, KMT5A, EIF1, RNF43, USP31, SLC1A1, PLD6, HBEGF, C1orf122, ABCC10, MAGOH, SLC25A37, PLEKHM1, TOMM20, ATF1, NBPF11, TARS2, HINT1, DCUN1D5, MAFF, AGFG2, ST7-AS1, EIF2AK3, RBM6, RAB1A,
DHRS4, PHF11, CHSY1, CDC42SE1, STK17B, ZC3H12C, PLEKHA4, AKAP17A, DTWD2, RPL10A, LOC493754, ARID5B, ZNF562, LIG1, SLC11A2, VWF, RGR, BATF2, FBXL12, SAMTOR, GGNBP2, SLC35D2, BCL10, MANSC1, BRD1,
MAGEF1, PRRC2B, ROM1, PYM1, NDUFB6, ISG20, DHX58, ELAVL1, C8ORF60, REL, AHR, MSL1, GALT, NFKBID, RCC2, RPL34, CYB5B, SIPA1L2, RPL26, BCL6, OSBPL5, ITGB1BP2, PDCD6, IFI44, TNRC6B

Decreased expression (300):
KIT, SEMA4B, PPIA, DSG2, GSTM1, TOP1P2, GLB1, ARL16, WDR45, AP2B1, PCM1, ARPP19, CAPRIN1, DSTN, CDS1, THAP10, MACROH2A1, SMARCD2, RRAGA, BUD23, CES2, CINP, IFT172, RPL32P3, GPR75,
CKAP5, DPY19L1, RPS6KB2, RPS6KA1, G3BP2, MMP14, ELP1, DNAAF10, ALDH1B1, UBE2MP1, BACE2, RAP1GDS1, BRAP, FBXO7, BDH1, GNB5, SNRNP25, PRMT5, CLN5, MSL3B, ADAT1, CLSTN3, VPS72, DNAJC24, SAMM50,
CHMP2B, DPH2, FANCF, KIAA1191, NDRG1, HLA-DRB1, AIDA, NCSTN, CNOT7, DNM2, MRPL48, HLA-DRB5, BCL7C, DGUOK, KIAA0586, PERP, PSMD2, HLA-DRB4, AAR2, CACUL1, RARB, PTPN11, MYO1B, MRNIP, TM9SF2,
RPL29P2, CDHR3, STAM2, BTN3A3, TSPAN1, ABRAXAS2, LMO3, CRLF2, VIPAS39, NBAS, CYREN, SLC25A46, GAR1, CFP, CNDP2, TRMT1L, GET3, RNF8, GLO1, HSP90AB1, MTMR2, PES1, PEX11B, BSCL2, NTAN1,
HPGD, SEC23B, AMN1, ZBED8L, ZNF143, HEATR5A, MBOAT2, COL21A1, TMEM218, RAPGEF1, FGD5-AS1, ZNF93, CROCC, TPI1, DNASE1L2, BRCA1, H2BC12, ZFAT, MAGED2, COMMD7, CNOT8, DCK, CTSS, YWHAQ, EXOSC10,
GALNT11, NSUN7, ZNF3, GGT8P, EHD3, ARHGEF26-AS1, SANBR, EFCAB6, TSEN2, VPS35, ITPRIP, OR7E14P, EIF5B, BMI1, PSME3, AKR7A2P1, APBB1, TMX2, MCU, ZNF184, WDR5B, MOB1A, PPME1, PTTG3P, TSLIG3A,
SRP68, RNPEP, POGLUT2, RPF1, NRDC, HAUS7, BORCS7, CTSB, LACTB, OGFOD1, GOLPH3, ZMAT2, ZDHHC6, SH3GL1, VCL, BPHL, ZNF436-AS1, MDFIC, COPA, TTC22, PDCD6IP, PELP1, TUBA1C, CECR7, UEVLD,
RBM22, FAM114A1, ORC3, HEATR5B, RASA4CP, LPCAT2, PARVA, LRP10, CCDC86, CCT6A, DERL3, CIAPIN1, ZNF20, SCNM1, CALM1, MEX3B, GSTM3, RFC2, TMEM230, MARK2, VRK3, DUSP14, CAST, HLA-DQB1, PCDHB11,
SEL1L, LINC01590, VDAC1, NUP85, RAB13, ABCF2, ANO10, ZNF432, FLAD1, BUD31, BECN1, SH3BP4, PRPS2, AKT1S1, C2orf42, WDR43, TTC5, GTF2A2, CD59, ADPGK, RPA3, KIAA2013, ARL6IP5, SEL1L3, AKR7A3,
PSAP, ELMOD3, DCTN5, COQ6, SRBD1, HLA-H, TMOD3, SNX3, NAT1, ALG2, CNTRL, FAM161A, ANAPC5, PSMA1, KDM3A, KPNA6, PSMD11, DEXI, CUL2, SYNC, NFX1, GNAI3, HLA-DRA, SERF2, SPTY2D1,
DHCR24, PIGG, COPS9, TONSL, NARS1, STOM, DDB1, ELMO2, AP4S1, ANAPC7, ELAC2, ITGAV, PSMC1, FBXW2, LYPLA2, TMEM154, CERS6, PDE6D, TUBA1B, KXD1, ANXA5, TMTC4, SNTN, FAM120B, SESN1,
SEPHS1, YME1L1, INTS13, PEX16, MAPKAP1, TMEM67, APLP2, M6PR, PSMD1, SLC7A7, CENPM, ATP6V1G2, KIFAP3, ZFYVE16, HMOX2, TPGS2, MCM4, RSU1, LPAR1, RAB5C, CNOT10, FNTB, BMP6, TIMM50, LGALS9

Study: GSE47961
Link: http://www.ncbi.nlm.nih.gov/geo/query/acc.cgi?acc=GSE47961
